# TBCA

Organism: Homo sapiens
Source: CM4AI KOLF21J CRISPRi Gene Perturbation Atlas, Harmonizome

Up-regulated genes (303):
MROH5, ARMCX6, CDC42EP3, GRIN1, HTATSF1, MS4A6E, CLC, ARMC12, PYROXD2, PPP1R3D, FAM221B, BDKRB2, PRRT1B, DUSP9, USH1G, PEX14, SPAG1, PKD2L1, SMOC1, LARGE2, IGSF6, EPHX4, OGDHL, NPIPA8, TIMP4,
BCL2L15, SPDYE12, ASAH2, CCM2, ITGB1BP2, LAG3, SLC10A4, EXOSC1, ENTPD3, CCNA1, COL20A1, PCDHAC1, ZFAND2A, WFDC9, MFNG, NFIX, MAP3K15, STK35, TTPA, PRCD, CCL17, C8orf48, TMEM82, TNFRSF18, SLC10A7,
APPL1, RAP2A, PNMA8B, COL15A1, XRN2, C2orf72, PATL1, SULT1A2, ISG20, TACR2, CFAP45, RAB27B, SPATA32, DHX35, HRH1, CCDC92, RPL18A, MTTP, BOLL, HCLS1, ADAMTSL4, GPHA2, RASIP1, DNAI2, ADRA2B,
GGT6, LRRC74A, SNTN, ITK, RAMP3, CIST1, CTC1, C10orf67, PCDHGA1, TRIM11, TTC24, OVCH2, OPLAH, SSR3, CNBD1, DGCR6, ARHGEF18, COL12A1, POMC, RASSF5, ZMYND10, GOLGA6C, TBPL2, C19orf47, ALDOB,
MELTF, THPO, MMD2, TMPRSS11E, LOC114841035, ASGR2, CNR2, ADAP1, LRRC38, SOX15, CFAP100, SH2D7, MTERF1, TMEM204, SP100, ADGRL4, AP4B1, NOX3, AREG, CIB2, WDR93, SLC2A7, ZBTB42, MRPS10, C1orf162,
FHAD1, HAP1, UTP23, DPH1, NRTN, TUBG2, PNP, DNAH5, SUV39H1, CFAP210, SPATA31H1, PROX1, SLC6A18, NOL9, C9orf43, YY2, C19orf85, CLEC18C, TMED6, IGFL2, NECTIN4, SMARCD3, TMEM208, PAG1, B3GALT2,
SERP1, HTR6, HP, CAPZB, PRPH2, ARAP2, RPL18, EBF3, CHRNA9, DDC, KIAA1755, MYT1L, SLC5A1, FCRL5, CFHR3, DRC1, BTN3A3, TRIM46, SERPIND1, MUC4, PRSS53, ZNF568, GSG1, CTXND1, PITPNM3,
OSBPL7, HYAL3, LRRC17, FAM86B1, KLK14, NUP133, OOSP1, BECN1, CYSTM1, SDCCAG8, NOXA1, NFE2, ANKRD37, STK16, DENND1A, RPL8, H2BC9, SOX21, SPATA3, ATP13A5, SCARA5, TFPI, SMIM41, DGKG, IL2RB,
PNMA5, TMEM269, SLC2A5, PIH1D2, SV2C, CLDN14, ZBTB12, PSMA8, CDKN2A, CEACAM19, INSL6, TMEM121, GNB4, DHDH, PLCL1, CCDC83, ZNF841, CDH9, MEI4, ABCA2, FPR3, BTBD17, ARL8B, TDRD7, TRPV2,
TMEM45B, FCSK, TENT5C, P2RX7, TTLL10, WAS, TP53, PYY, C17orf114, OR2H2, APOM, SACM1L, B3GNT4, PAX6, BAIAP2L2, DKK2, PARP15, KIAA0319, SNX31, GPX2, PTPRN, PCDHGA12, DAND5, ACTA2, ARC,
TUBB1, ANXA11, DAGLA, GABPB1, MGAM, FNDC1, RET, ZAR1L, CXCR5, OPRK1, CH25H, TP53INP2, CLCN1, MAPK15, PSD2, TOPORS, SPATS1, ZNF311, SEPTIN4, GC, OGDH, KLF17, MAPK8IP2, IDUA, GAD2,
KCNA1, TOMM20L, C1QL3, H2AC1, MCAM, CHST1, KLHL10, GDA, BHLHA9, ADRA2A, PITHD1, ZMAT3, C17orf113, LY6G5C, F10, VAT1, SLC22A4, RPH3A, CES3, TUSC2, ASCL3, ABCB9, ASMT, C12orf42, SLC12A3,
RPS21, ARHGEF38, PLCXD3
